Organism: Homo sapiens
Source: Enrichr library LINCS L1000 Chem Pert
Set type: genes differentially expressed after treatment with a drug or compound
Resource: https://clue.io/

Up-regulated or higher (32):
- CRY2 (cryptochrome circadian regulator 2)
- CLEC1B (C-type lectin domain family 1 member B)
- COL8A2 (collagen type VIII alpha 2 chain)
- UBE2C (ubiquitin conjugating enzyme E2 C)
- AP2S1 (adaptor related protein complex 2 subunit sigma 1)
- STX1A (syntaxin 1A)
- DCAF10 (DDB1 and CUL4 associated factor 10)
- ALDH9A1 (aldehyde dehydrogenase 9 family member A1)
- TRIM13 (tripartite motif containing 13)
- JUN (Jun proto-oncogene, AP-1 transcription factor subunit)
- ECD (ecdysoneless cell cycle regulator)
- ALDOA (aldolase, fructose-bisphosphate A)
- FASTKD1 (FASTK mitochondrial RNA regulator 1)
- AKR1C1 (aldo-keto reductase family 1 member C1)
- CDH3 (cadherin 3)
- CDHR1 (cadherin related family member 1)
- IDH2 (isocitrate dehydrogenase (NADP(+)) 2)
- ERLIN1 (ER lipid raft associated 1)
- BID (BH3 interacting domain death agonist)
- RBM15B (RNA binding motif protein 15B)
- SLC27A3 (solute carrier family 27 member 3)
- AK2 (adenylate kinase 2)
- C11ORF48
- CGGBP1 (CGG triplet repeat binding protein 1)
- DNAH9 (dynein axonemal heavy chain 9)
- SNCA (synuclein alpha)
- MIR9-1HG (MIR9-1 host gene)
- GRID2 (glutamate ionotropic receptor delta type subunit 2)
- DNAH3 (dynein axonemal heavy chain 3)
- ASRGL1 (asparaginase and isoaspartyl peptidase 1)
- ACO2 (aconitase 2)
- MAIP1 (matrix AAA peptidase interacting protein 1)

Down-regulated or lower (19):
- AKAP13 (A-kinase anchoring protein 13)
- ALDH3B1 (aldehyde dehydrogenase 3 family member B1)
- ALOX5AP (arachidonate 5-lipoxygenase activating protein)
- CALM1 (calmodulin 1)
- CCDC33 (coiled-coil domain containing 33)
- CCDC40 (coiled-coil domain 40 molecular ruler complex subunit)
- DCP1A (decapping mRNA 1A)
- DCPS (decapping enzyme, scavenger)
- DICER1 (dicer 1, ribonuclease III)
- EPS8 (EGFR pathway substrate 8, signaling adaptor)
- FN1 (fibronectin 1)
- NPAS2 (neuronal PAS domain protein 2)
- NPBWR2 (neuropeptides B and W receptor 2)
- NUDT21 (nudix hydrolase 21)
- PCLAF (PCNA clamp associated factor)
- PKLR (pyruvate kinase L/R)
- PMP22 (peripheral myelin protein 22)
- PNMA2 (PNMA family member 2)
- TOX4 (TOX high mobility group box family member 4)

Gene list: CPC004 PC3 6H-cgp 57380-10.0
